# natamycin-7167

Organism: Homo sapiens
Source: Harmonizome dataset CMAP Signatures of Differentially Expressed Genes for Small Molecules
Set type: small molecule perturbation
Association: gene-small molecule associations by differential expression of gene following small molecule perturbation
Measurement: gene expression by microarray

Increased expression (97):
WDR62, KLHL22, SF3A2, SPAG8, SEMA4D, ETS2, IPO9, CASP2, TAOK1, SLC35A2, CACNB4, NDRG2, TBC1D17, FAM30A, C14orf93, GIPR, PPP2R1B, NRP2, STIM1, ZNF37BP, LZTS3, PRDM5, OSMR, ABCC3, CD36,
AHI1, FBXO21, A4GALT, IFT140, THOC5, PRKCA, KIDINS220, QKI, AKAP12, EGR3, KATNB1, PPIL2, AASS, MSR1, SLC5A5, PRDX2, MAPK8IP3, INPP4A, OAS2, NFKB2, ZMYND8, TFF2, SRI, RNASEH2B, SLC8A1,
DNAI4, REM1, SRRT, ITGB5, KCNN1, TPD52, WNK1, PACS1, RRP12, CCNO, PRPH, SLC26A2, EPHA1, EDRF1, ZNF440, MPP2, CD52, INKA2, PDGFB, MCAM, BAZ1B, MELTF, CDH8, DOC2A, TIMM8A,
BRF2, ADGRF5, GRIA3, IDS, IL1B, ZNF235, PVR, ACSL5, TNFRSF10B, STYK1, KHDRBS2, ID4, SPON1, PLAC4, MAPK13, PSMD11, UTRN, NEAT1, HSPB3, LZTR1, RTEL1, CCDC33

Decreased expression (97):
TUBGCP5, ORAI3, ARID4A, PRAF2, METTL25B, PIN1, RPRM, SLC26A6, ARHGAP45, PSTPIP2, SYNJ2BP, KCNN4, EFNA4, NR1D2, ARHGAP5, PEX26, SLC12A8, BCAR3, BTBD2, NES, ID3, CNN2, RECQL4, EAF2, MFF,
GPR87, MLYCD, C1orf115, CYP20A1, PCDHB3, JUNB, DLEU2, TUBA3C, CHD8, TCEAL1, HCFC2, TMUB2, PCSK7, FBXW12, PIGH, RTL8A, HLA-DRB1, INSIG2, SH2D4A, COPS7B, LIG1, ZNF552, SCAMP4, TRAF2, CNGB3,
ZNF430, CSAD, TOPORS, ZNF219, LHFPL2, DAPP1, KMT5A, CRYL1, NPM3, CARD8, MT1H, ALPK1, PACSIN3, CDK5RAP2, CERK, CEP85, RAC3, MAST3, TRMT2A, PTBP2, SF3A3, GOLGA8B, LYPD3, HAUS6, RAB33B,
INF2, SNX15, KLHL2, DNAJB14, H1-3, CHST12, CCDC88C, FCHO1, TMEM127, C14orf132, MBIP, RWDD3, GLI3, TRIM52, EFNA1, RNF31, NBEAL2, TPST2, XAB2, KIFAP3, NECTIN2, POR
